GRHL2 KD MOUSE GSE40729 CREEDSID GENE 2534
Mus musculus, Enrichr library TF Perturbations Followed by Expression

Study: GSE40729
Set type: genes differentially expressed after knockdown, knockout, mutation or overexpression of the named gene
Resource: http://www.ncbi.nlm.nih.gov/geo/

Up-regulated or higher (198):
Abcg2, Acp3, Actr3b, Adamts3, Adamts6, Add3, Adgrd1, Aldh1l1, Ank2, Aqp1, Armcx2, Arnt2, Atf5, Atp1b2, Atp6v1c2, B3galt5, B4galnt2, Bche, Bex1, C6, Cavin2, Cbr3, Cd80, Cds1, Chchd1,
Chchd10, Chchd2l2, Chchd7, Chst1, Cimap1c, CMAHP, Cntnap2, Cox6a2, Csf1, Cth, Cyb5r2, Cyria, Dcn, Dgkh, Dhrs3, Dhrs7, Dhrs9, Dmkn, Dnajc15, Dock4, Edaradd, Efhd1, Eif4e3, Enpp2, Etv5,
F5, Fabp2, Fabp4, Fam171b, Fam185a, Fat2, Fgf2, Fmnl2, Frem1, Fzd6, Gabrp, Gadd45a, Galntl5, Gatm, Gbp2, Ghr, Gkn2, Gpr141, Hagh, Hddc2, Hectd2, Hpgds, Hsph1, Hunk, Iah1,
Ifi27, Ifi44, Ifit1, Ifitm1, Ifitm3, Ifna2, Il24, Irf7, Irf9, Irgm1, Jam2, Jph1, Kat8, Kbtbd8, Kcne3, Kcnh1, Kcnn4, Kif2c, Krtdap, Lcn2, Lgals1, Lgr5, Lipf, Meis2, Hgf,
MOXD2P, Mr1, Mrps6, Mtfr2, Naaladl2, Napsa, Ncam1, Nfatc1, Ngrn, Nkain1, Nod1, Nop14, Npc1, Nppb, Nrp1, Nuf2, Nupr1, Pcdh18, Pde5a, Pde7b, Penk, Pfdn5, Phlda2, Piwil4, Pla2g7,
Plekhg1, Popdc2, Ppbp, Ppil6, Prkd1, Prr15, Psmb8, Pthlh, Ptn, Ralyl, Rapgef5, Rdm1, Rnf130, Rnf182, Rnf217, Rnu12, Ros1, Rps17, Rrp15, Rsad2, Rsl24d1, Rtp4, SAA3P, Cd36, Scgb3a1,
Sel1l3, Serinc4, Spp1, Slc24a4, Slc26a9, Slc5a3, Slc6a13, Slc9a2, Snora20, SNORA2C, Snora33, Snora65, Snora69, Snord15a, Snord15b, Snord38a, Snord42b, Snord55, Snord8, Sox9, Spry4, St8sia6, Stard3nl, Stc1, Stc2,
Stom, Sulf2, Tbc1d4, Tcp11l2, Tdrkh, Tek, Themis, Timcc, Timm10, Timp1, Tlcd4, Tmem100, Tmem176a, Tmem176b, Trib3, Tsc22d3, Tshr, Tspan7, Ttc39c, Xaf1, Rad51, Zbp1, Zc3h8

Down-regulated or lower (279):
Abca4, Abcc5, Acbd5, Acot6, Acsl1, Acss2, Adgrg6, Ager, Agmo, Ahnak2, Airn, Aldoc, Ank1, Ankrd22, Ankrd37, Ankrd42, Ap1s3, Aqp11, Arhgap32, Arhgdib, Arhgef17, Armc3, Atg7, Atp10b, Atp8b1,
Atxn1, B3gnt5, Bex4, Bnip3, Bpifa3, Btg2, Cachd1, Cald1, Cavin4, Cckar, Ccn1, Ccn2, Ccne1, Cd55, Cd79a, Cda, Cdh2, Cdkn1a, Cideb, Cldn4, Cldn8, Clic5, Cln6, Cltb, Coro6,
Cpe, Cpm, Csrp2, Ctxn1, Cyp2s1, Cyp4b1, Cytip, Cyyr1, Dapk2, Dapl1, Dock11, Dpysl2, Dusp1, Dyrk1b, Efna5, Egfl6, Egln3, Ehd2, Ehf, Eif4g3, Elfn1, Elovl6, Enc1, Enpep, Epha4,
Ephx1, Exph5, F2r, Fabp5, Fam53b, Fat4, Fgb, Fgf18, Fgfbp1, Fhit, Flna, Flnb, Flrt2, Frk, Gbe1, Gfra1, Ggact, Ghrl, GMCL2, Gpx8, Gramd2a, Grb14, Gstm2, Guca2a, H19,
H1f2, H2bc4, Hapln1, Hecw1, Hes6, Hipk2, Hmgcs1, Hspb2, Ids, Igsf9, Il18r1, Il1r1, Inka2, Itgb6, Kalrn, Kcnk2, Kcns1, Kcnu1, Kctd10, Kctd14, Kirrel3, Klf12, Klhdc8a, Klhl38, Krt80,
Krtap10-4, Large1, Lce6a, Ldlr, Lpar1, Lrp1, Lrp2bp, Lrrc26, Lrrc52, Lrrcc1, Lrrk1, Ly6g6c, Macc1, Magi3, Mamdc2, Maoa, Maob, Marcks, Masp1, Mcam, Mertk, Mid2, Mir568, Mir7-1, Mme,
Morc1, Mpeg1, Mpp2, Mtfr1l, Myh6, Myh7, Mylk, Nagpa, Nav2, Nckap5, Ndnf, Nexn, Nipal2, Notch1, Npnt, Nrbp2, Nrep, Nsdhl, Nt5e, Ntn5, Olfml2b, Osbpl5, P4ha3, Palld, Paqr7,
Pcyt1a, Pde4d, Pdgfc, Pdk1, Pfkl, Pik3r1, Pik3r3, Pinlyp, Pir, Plce1, Pof1b, Porcn, Ppih, Ppp2r2b, Ppy, Prkar2b, Psca, Ptgs2, Pxdc1, Pxdn, R3hdml, Rarb, Rasgef1a, Rasl11b, Rassf2,
Rassf9, Rnf150, Rnf157, Rnf39, Rtl3, Rtn4rl1, S100a1, Samd9l, Scel, Scgb1a1, Scnn1a, Scnn1g, Sdf2l1, Sdr42e1, Sec14l3, Sema3a, Sema3c, Sema6d, Serpinb11, Serpinb8, Serpinb9, Sftpd, Sgpp2, Sh3kbp1, Sh3rf2,
Sh3tc1, Slc12a7, Slc15a2, Slc17a6, Slc2a1, Slc2a10, Slc38a6, Slc39a10, Slc39a4, Slc40a1, Slc44a2, Slc44a4, Slc46a3, Slc6a14, Slc8a1, Slc8a2, Slco4c1, Smad9, Sort1, Sprr1a, Sprr1b, Sprr2b, Sqor, Ssbp2, Stard4,
Stpg1, Stra6, Synm, Syt8, Tceal8, Tex26, Tgfb2, Thbs1, Thrb, Tlr3, Tm4sf1, Tmlhe, Tnfaip3, Tnip3, Tns2, Tns3, Tox3, Trappc2, Trex2, Trpm6, Tspan2, Ttc12, Upk1b, Vcam1, Vcl,
Xist, Ypel2, Zbtb20, Zc4h2
